Depending Oct4 Nanog Induction GSE94952 1
Mus musculus, Enrichr library RNAseq Automatic GEO Signatures Mouse

Study: GSE94952
Set type: genes differentially expressed between conditions of a GEO RNA-seq study

Up-regulated or higher (250):
Nr0b1, Gdf3, Nmnat2, Rxrg, Gpc4, Slc9a2, Lypd6b, Frzb, Mapk12, Gpr4, Bnip3, Etv5, Dact1, Ism2, Rimbp2, Spry4, C1ql2, Dnmt3b, Inpp1, Rgs8, Lefty1, Tdgf1-ps1, Gm8458, Atcay, Dlg2,
Slc6a15, Prf1, Fgf11, Nfe2l3, L1td1, Ap1s3, Adam23, Stk39, Lfng, Spry2, Ermap, Map7d3, Dclk1, D430041D05Rik, Lhx1, BC035947, Epha2, Syndig1, Mkrn1, Otud7a, Upp1, Myl7, Chrna9, Lrrc2, Fzd1,
Anpep, Dcx, Pcdh8, Foxj1, Cadps2, Insm1, Adam19, Gmnc, Zfp36l2, Chga, Skil, Htr7, Rfx3, Dok2, Dgkb, Slc28a1, Trh, Vrtn, Eif3s6-ps2, Fut9, Wnt2, Tcf7l2, Adamtsl2, Cer1, Snrpn,
Gm6510, Vstm2a, Slc7a5, Aldh1l1, Capg, Abcc12, Pdzd4, Trpc3, Bspry, Stc2, Epha1, Tesk2, Rnf152, Fgf4, Elavl2, Aph1c, Stc1, Pdk1, Cwc27, Sp5, Etv1, Csmd2, Mal2, St6galnac4, Mixl1,
Mup6, Akap19, Fam163b, Mesp1, Wnt3, Elmo1, Cacna1a, Tmem238, Kctd3, Pepf, Fgf5, Esrrb, Sash1, Aopep, Jakmip1, Pou3f1, Otud1, Kctd6, Nxph1, Zfp57, Gng3, Kcng3, Chmp4c, Chrd, Slc23a2,
Cth, Sox14, Gm18913, LHFP, Syndig1l, Lefty2, Tcfl5, Foxo1, Utf1, Adarb2, Cdhr1, Tcte2, Cripto, Dusp16, Cxxc5, Gm9722, Pmaip1, Exoc3l, Rps3a1, Clca4a, Pmepa1, Galnt14, Pbx3, Ypel3, Fst,
Syce2, Olig1, Pla2g10, Eomes, Tgm3, Enpp2, Cbln1, Prss22, Wnt2b, Nefl, Gm15590, Fam110d, Asb4, Dpysl3, Dab1, Ptpn3, Bace2, Akr1c13, Dnajc6, Brinp2, Gbgt1, Trim54, Dll3, Shroom2, Pim2,
Spp1, Enpp3, Stmn4, Eras, Slc35f2, Cdh20, Il10, Bcl11a, Pdlim2, Dkk1, Macc1, Grin2b, Scn1a, Shb, Slc17a6, Snai1, Larp7, Mesp2, Klhl6, Nodal, Grp, Fhl3, Tmem229a, Evx1, Trim36,
Alpk1, Gc, Slc45a1, Mmp25, Zic2, Socs2, Irs4, Cdh8, Prob1, Slc35d3, Agtrap, Psors1c2, Rbmxl2, Xaf1, Cyria, Cdh17, Nopchap1, Gckr, Dlc1, Klf15, Cntnap4, Epcam, Itga1, Cd59b, Pcdh7,
Dusp6, Mapk4, Pou5f1, Gpr85, Dapk1, Cbs, Ccno, Foxd3, Cdh4, Gas1, Synpo2l, Rai14, Sema6d, Slc7a3, Adcyap1r1, Prrg4, Ucp2, Fzd8, Zic5, Pcdh11x, Laptm4b, T, Mpv17l, Anxa11, Cyp2b23

Down-regulated or lower (250):
Septin9, Fermt3, Ptpn7, Pdlim4, Rps6ka3, Greb1l, Ikzf1, Hhip, Magt1, Sptb, P4ha2, Hoxd8, Angpt1, Plxnc1, Robo2, Ece1, Fabp7, Hoxc4, Snai2, Twist2, Serinc5, Hapln1, Fhdc1, Sox1, Ca3,
Pctp, Dll4, Zfp474, Dlk1, Fzd4, Tek, Gng4, Igf2, Treml2, Nkx1-2, Meox1, Scube3, Dkk3, Frem1, Vcam1, Tcf15, Pax9, Myh7, Pdgfrb, Limch1, Art4, Cpm, Parva, Rgs5, Ank1,
Hes3, Rflna, Tbx2, Wnt8a, Hoxa4, Wfikkn1, Epb42, Tbx5, Csf1, Bcam, Hoxb9, Tal2, Prkar2b, Slc32a1, Sdc3, Pmp22, Edil3, Prrx2, Gucy1a1, Ptgs1, Hoxa5, Cldn11, Vash1, Reln, Alx3,
Lmo2, Fzd10, Nfe2, Col4a6, Padi3, Lama4, F2rl3, Tnnt2, Nexn, Wnt3a, Isl1, Tcf21, Col1a1, Itga3, Ednra, Gm15484, P2rx1, Hey2, Gbx2, Ripor3, Dach1, Lhfpl2, Efna1, Gypc, Hoxb1,
Anxa6, Dlx3, Smarcd3, Vegfc, Shh, Ptpre, Nrp1, Itga2b, Gli1, Foxf1, Oit3, Hoxa1, Pfkfb4, Cep112, Hoxb8, 5730596B20Rik, Nnat, Gm28230, Rnf213, Mnx1, Tie1, Pecam1, Fli1, Tspan32, Camk2a,
Acta2, Mmp2, Rarb, Abca9, Adamts12, Aldh1a2, Hoxd4, Ccdc80, Flnc, Hoxb5, Ncald, Tmem108, Trim10, Fgfrl1, Hoxd9, Popdc2, Timp2, Wscd2, Cdx1, Unc5c, Gm28308, Cavin2, Colec12, Hoxb4, Asic4,
Exoc3l2, Hand1, Vcan, Mme, Gal, Gm5611, Arg1, Tmem119, Vtn, Hoxb2, Abca1, Ccn4, Pitx1, Colec11, Hbb-bh1, Zfp503, Hoxb6, Klf1, Plat, Cd44, Dmbx1, Efnb3, Tbx20, Vwf, Kcna2,
Gprc5c, Npr3, Calcrl, Scara3, Hoxa2, Foxf2, Gucy1b1, Tnni1, Hlx, Pdgfra, Hsd11b2, Arid3a, Bnc1, Ildr2, Kcnab1, Gata5, Svep1, Hoxc8, Ptgfr, Hoxb3, Scn7a, Col5a1, Hoxa3, Crabp2, Jdp2,
Vim, Mef2c, Kalrn, Alx1, Acvrl1, Rcsd1, Daam2, Sox18, Tal1, Arhgap29, Foxd4, Col4a5, Zfp711, Cd248, Creb3l2, Kif26b, Cited4, Efnb1, Gfi1b, Epor, Lmx1b, Tbx1, Hoxc5, Tbx4, Tppp3,
Adgra2, Nebl, Dok4, Bmp5, Pcdhga9, Mest, F2r, Fndc3b, Mn1, Slc38a8, Zeb1, Ebf2, Thsd4, Ahnak, Nol4l, Sparcl1, Tspan12, Msgn1, Igfbp5, Gbp4, Mylk3, Gypa, Cdx4, Meis2, Ndn
